Organism: Homo sapiens
Source: Harmonizome dataset Tahoe Therapeutics Tahoe 100M Perturbation Atlas
Set type: drug perturbation
Association: gene-drug perturbation associations by differential expression of gene following drug perturbation
Measurement: gene expression by RNA-seq

Increased expression (100):
- AKAP12 (A-kinase anchoring protein 12)
- GBE1 (1,4-alpha-glucan branching enzyme 1)
- IGFBP3 (insulin like growth factor binding protein 3)
- HDAC9 (histone deacetylase 9)
- SERPINA3 (serpin family A member 3)
- FNDC3B (fibronectin type III domain containing 3B)
- IMMP2L (inner mitochondrial membrane peptidase subunit 2)
- RUNX1 (RUNX family transcription factor 1)
- FRMD4A (FERM domain containing 4A)
- IGF2BP2 (insulin like growth factor 2 mRNA binding protein 2)
- DCBLD2 (discoidin, CUB and LCCL domain containing 2)
- IL1RAPL1 (interleukin 1 receptor accessory protein like 1)
- CD44 (CD44 molecule (IN blood group))
- PPFIA1 (PPFI scaffold protein A1)
- FRMD5 (FERM domain containing 5)
- NPAS2 (neuronal PAS domain protein 2)
- STAT3 (signal transducer and activator of transcription 3)
- CTSB (cathepsin B)
- ABL2 (ABL proto-oncogene 2, non-receptor tyrosine kinase)
- FLNA (filamin A)
- OSBPL10 (oxysterol binding protein like 10)
- VMP1 (vacuole membrane protein 1)
- AGAP1 (ArfGAP with GTPase domain, ankyrin repeat and PH domain 1)
- RHOA (ras homolog family member A)
- EHBP1 (EH domain binding protein 1)
- MELTF (melanotransferrin)
- HSPA8 (heat shock protein family A (Hsp70) member 8)
- TENM3 (teneurin transmembrane protein 3)
- YWHAG (tyrosine 3-monooxygenase/tryptophan 5-monooxygenase activation protein gamma)
- HIVEP2 (HIVEP zinc finger 2)
- SVIL (supervillin)
- CLIP4 (CAP-Gly domain containing linker protein family member 4)
- TPM3 (tropomyosin 3)
- IFI16 (interferon gamma inducible protein 16)
- LRRFIP1 (LRR binding FLII interacting protein 1)
- TMTC2 (transmembrane O-mannosyltransferase targeting cadherins 2)
- PRRC2B (proline rich coiled-coil 2B)
- ZBTB20 (zinc finger and BTB domain containing 20)
- EEF2 (eukaryotic translation elongation factor 2)
- OPHN1 (oligophrenin 1)
- BACE2 (beta-secretase 2)
- SIPA1L1 (signal induced proliferation associated 1 like 1)
- CD59 (CD59 molecule (CD59 blood group))
- CNKSR3 (CNKSR family member 3)
- PITPNC1 (phosphatidylinositol transfer protein cytoplasmic 1)
- PYGL (glycogen phosphorylase L)
- IL1RAP (interleukin 1 receptor accessory protein)
- BRIP1 (BRCA1 interacting DNA helicase 1)
- ANGPTL4 (angiopoietin like 4)
- CTNNA1 (catenin alpha 1)
- RASAL2 (RAS protein activator like 2)
- ENO1 (enolase 1)
- LPP (LIM domain containing preferred translocation partner in lipoma)
- AGO2 (argonaute RISC catalytic component 2)
- AKAP13 (A-kinase anchoring protein 13)
- NPC1 (NPC intracellular cholesterol transporter 1)
- MAP4K4 (mitogen-activated protein kinase kinase kinase kinase 4)
- LAMB1 (laminin subunit beta 1)
- UBASH3B (ubiquitin associated and SH3 domain containing B)
- DIAPH2 (diaphanous related formin 2)
- PJA2 (praja ring finger ubiquitin ligase 2)
- EIF2AK2 (eukaryotic translation initiation factor 2 alpha kinase 2)
- AATF (apoptosis antagonizing transcription factor)
- MCL1 (MCL1 apoptosis regulator, BCL2 family member)
- PCBP3 (poly(rC) binding protein 3)
- DOCK5 (dedicator of cytokinesis 5)
- SLC39A11 (solute carrier family 39 member 11)
- SQSTM1 (sequestosome 1)
- PTPRG (protein tyrosine phosphatase receptor type G)
- MAML3 (mastermind like transcriptional coactivator 3)
- SMURF1 (SMAD specific E3 ubiquitin protein ligase 1)
- TM4SF1 (transmembrane 4 L six family member 1)
- TRIO (trio Rho guanine nucleotide exchange factor)
- PLSCR1 (phospholipid scramblase 1)
- PSD3 (pleckstrin and Sec7 domain containing 3)
- SRRM2 (serine/arginine repetitive matrix 2)
- TRIM44 (TRIM family member 44)
- STAT1 (signal transducer and activator of transcription 1)
- CDC42BPA (CDC42 binding protein kinase alpha)
- TRIP12 (thyroid hormone receptor interactor 12)
- KYNU (kynureninase)
- ZC3H7B (zinc finger CCCH-type containing 7B)
- PHC2 (polyhomeotic homolog 2)
- FTH1 (ferritin heavy chain 1)
- EP300 (EP300 lysine acetyltransferase)
- GALNT2 (polypeptide N-acetylgalactosaminyltransferase 2)
- RABGAP1L (RAB GTPase activating protein 1 like)
- CEP250 (centrosomal protein 250)
- HUWE1 (HECT, UBA and WWE domain containing E3 ubiquitin protein ligase 1)
- IQGAP1 (IQ motif containing GTPase activating protein 1)
- DIAPH1 (diaphanous related formin 1)
- NFE2L1 (NFE2 like bZIP transcription factor 1)
- AKAP6 (A-kinase anchoring protein 6)
- PLEKHA4 (pleckstrin homology domain containing A4)
- TXNRD1 (thioredoxin reductase 1)
- CLIC4 (CLIC family member 4)
- HGS (hepatocyte growth factor-regulated tyrosine kinase substrate)
- MYH9 (myosin heavy chain 9)
- ECPAS (Ecm29 proteasome adaptor and scaffold)
- LINGO2 (leucine rich repeat and Ig domain containing 2)

Decreased expression (100):
- GAPDH (glyceraldehyde-3-phosphate dehydrogenase)
- VIM (vimentin)
- NLGN1 (neuroligin 1)
- HSPA5 (heat shock protein family A (Hsp70) member 5)
- LSAMP (limbic system associated membrane protein)
- FN1 (fibronectin 1)
- TMSB10 (thymosin beta 10)
- GOLGA4 (golgin A4)
- SPARC (secreted protein acidic and cysteine rich)
- RPL23 (ribosomal protein L23)
- PTMA (prothymosin alpha)
- PMEL (premelanosome protein)
- RPS6 (ribosomal protein S6)
- FTL (ferritin light chain)
- RPLP1 (ribosomal protein lateral stalk subunit P1)
- NRG3 (neuregulin 3)
- CENPF (centromere protein F)
- DIP2C (DIP2 acetate--CoA ligase C (putative))
- ERO1A (endoplasmic reticulum oxidoreductase 1 alpha)
- CHST11 (carbohydrate sulfotransferase 11)
- RPL35A (ribosomal protein L35a)
- PGK1 (phosphoglycerate kinase 1)
- MAP1LC3B (microtubule associated protein 1 light chain 3 beta)
- CTSD (cathepsin D)
- CNIH3 (cornichon family AMPA receptor auxiliary protein 3)
- RPS21 (ribosomal protein S21)
- GARS1 (glycyl-tRNA synthetase 1)
- MT2A (metallothionein 2A)
- KMT2E (lysine methyltransferase 2E (inactive))
- GLS2 (glutaminase 2)
- RPLP2 (ribosomal protein lateral stalk subunit P2)
- RBPJ (recombination signal binding protein for immunoglobulin kappa J region)
- RPL32 (ribosomal protein L32)
- CTNNB1 (catenin beta 1)
- RPS8 (ribosomal protein S8)
- TKT (transketolase)
- TOP2A (DNA topoisomerase II alpha)
- MBNL1 (muscleblind like splicing regulator 1)
- POTEF (POTE ankyrin domain family member F)
- RPS24 (ribosomal protein S24)
- CYB5R3 (cytochrome b5 reductase 3)
- ROBO1 (roundabout guidance receptor 1)
- SPAG9 (sperm associated antigen 9)
- INPP4B (inositol polyphosphate-4-phosphatase type II B)
- LCORL (ligand dependent nuclear receptor corepressor like)
- NAMPT (nicotinamide phosphoribosyltransferase)
- CCND1 (cyclin D1)
- CBX3 (chromobox 3)
- NUCKS1 (nuclear casein kinase and cyclin dependent kinase substrate 1)
- PRAME (PRAME nuclear receptor transcriptional regulator)
- HMGA1 (high mobility group AT-hook 1)
- ARL6IP1 (ARL6 interacting reticulophagy regulator 1)
- RPL8 (ribosomal protein L8)
- S100A9 (S100 calcium binding protein A9)
- RPL19 (ribosomal protein L19)
- CADM1 (cell adhesion molecule 1)
- BCAS3 (BCAS3 microtubule associated cell migration factor)
- ATP1B3 (ATPase Na+/K+ transporting subunit beta 3)
- RPS23 (ribosomal protein S23)
- MARCKS (myristoylated alanine rich protein kinase C substrate)
- ARPC1B (actin related protein 2/3 complex subunit 1B)
- FYN (FYN proto-oncogene, Src family tyrosine kinase)
- PDIA3 (protein disulfide isomerase family A member 3)
- TRA2A (transformer 2 alpha homolog)
- TSC22D2 (TSC22 domain family member 2)
- OLA1 (Obg like ATPase 1)
- RPS19 (ribosomal protein S19)
- MSI2 (musashi RNA binding protein 2)
- RPS14 (ribosomal protein S14)
- PIK3R3 (phosphoinositide-3-kinase regulatory subunit 3)
- VDAC1 (voltage dependent anion channel 1)
- TOB2 (transducer of ERBB2, 2)
- ANLN (anillin, actin binding protein)
- MORF4L2 (mortality factor 4 like 2)
- RAB7A (RAB7A, member RAS oncogene family)
- MKI67 (marker of proliferation Ki-67)
- NEDD4L (NEDD4 like E3 ubiquitin protein ligase)
- WDR45B (WD repeat domain 45B)
- EIF4G2 (eukaryotic translation initiation factor 4 gamma 2)
- COPB2 (coat protein complex I subunit beta 2)
- ACSL3 (acyl-CoA synthetase long chain family member 3)
- BZW2 (basic leucine zipper and W2 domains 2)
- CA8 (carbonic anhydrase 8 (inactive))
- WDPCP (WD repeat containing planar cell polarity effector)
- LAMP2 (lysosome associated membrane protein 2)
- P4HA1 (prolyl 4-hydroxylase subunit alpha 1)
- TPX2 (TPX2 microtubule nucleation factor)
- LRMDA (leucine rich melanocyte differentiation associated)
- SKIC3 (SKI3 subunit of superkiller complex)
- IFI6 (interferon alpha inducible protein 6)
- RPS16 (ribosomal protein S16)
- CALM1 (calmodulin 1)
- PTGES3 (prostaglandin E synthase 3)
- TUBB (tubulin beta class I)
- LDHA (lactate dehydrogenase A)
- MT1X (metallothionein 1X)
- AKAP10 (A-kinase anchoring protein 10)
- FMN1 (formin 1)
- PCBP2 (poly(rC) binding protein 2)
- KLHL24 (kelch like family member 24)

Set: Tofacitinib (citrate)_SK-MEL-2
Tofacitinib (citrate) perturbation in SK-MEL-2 cell line (Tahoe Therapeutics)
